Set: BMPR1A knockdown 96h HEPG2
Species: Homo sapiens
Database: Enrichr library L1000 Kinase and GPCR Perturbations
Set type: genes differentially expressed after knockdown, knockout, mutation or overexpression of the named gene
Resource: https://clue.io/

Up-regulated or higher (300):
AAK1, AANAT, ABHD8, ABL2, ACTA2, ACVR1B, ADAM22, ADAMTSL4, ADCY9, ADCYAP1R1, ADGRB3, ADGRE1, AFF3, AGRP, AHDC1, AIRE, AP3S2, API5, ARHGDIG, ASB7, ASB8, ASIP, ASMTL-AS1, ATP2B3, AVPR1B,
BAIAP2, BCAN, BCAT2, BCL2, BICRA, BMP1, BRF1, C19orf73, C1orf21, C22orf31, C3orf36, CACNA1B, CACNA1F, CACNB1, CADM3, CAPN11, CASS4, CATSPERZ, CBLB, CCT8L2, CDC14A, CDH10, CEP250, CFAP410, CFAP74,
CGRRF1, CHRNA2, CHRNA4, CHRNE, CHST10, CIITA, CORT, CRCP, CRHR2, CRTC1, CRYBA4, CSF2, CSNK1G1, CUL3, CYB561, DAB1, DBH, DCAKD, DCUN1D2, DGCR5, DGKQ, DHX34, DKFZP434A062, DLGAP2, DLK2,
DNAH3, DNAH9, DRD2, DUSP21, E4F1, EEA1, EEF1AKMT2, EFCC1, EIF4G1, ELL, ELMO2, ERAP2, ERICH1, ERN1, ETV1, FAM131B, FAM182B, FAM20B, FBXL18, FBXO42, FGF6, FOXD2, FRMD1, FRMD8, FSTL4,
GABRB2, GATA2, GBX1, GCKR, GEMIN7, GGT5, GJC2, GNAO1, GNB1L, GPC1, GPR135, GPR27, GPR75, GRIA3, GRIN1, GRTP1, GSTT4, GTPBP1, GUCA1B, GUCY2D, HERC6, HEYL, HIF1A, HLA-DOA, HOXA3,
HOXC6, HS6ST1, HTR1A, IFT22, IKZF1, IL22, IVD, JAK3, KANSL3, KCNA2, KCNB2, KCNC1, KCNC3, KCND3, KCNH1, KCNJ5, KCNQ3, KCNQ4, KIF25, KIF2A, KIR3DX1, KLHL35, KMT2D, KRT19P2, KRT36,
LIN7B, LMX1B, LOC100129648, LOC100134713, LOC100506571, LOC440792, LPCAT3, LZTS1, MAL, MAP1A, MAP3K3, MAPKBP1, MARK2, MC3R, MECP2, MGC2752, MKRN7P, MOB1A, MOCS3, MPL, MPP2, MRTFA, MVK, MYB, MYBPC3,
MYH14, MYO19, NCR2, NDOR1, NENF, NEUROG3, NKX2-5, NOS1, NOVA2, NPFF, NR1H2, NR6A1, NTN3, OCRL, OPN1SW, OPRD1, OR3A3, ORAI2, OSBPL7, OVOL1, P2RX2, PCDHA3, PCDHGA1, PCDHGA9, PDPK1,
PDYN, PDZD7, PEX14, PEX16, PGP, PHLDA3, PHLPP2, PIAS1, PIN1P1, PIWIL2, PLA2G2E, PLEKHA8P1, PML, PNMA3, PPARD, PPIEL, PPP1R37, PPP2CB, PRICKLE3, PRKAG2, PRKCE, PRKCG, PRLH, PRPF31, PSG1,
PSG2, PSG7, PSG9, PTGER1, PTPN11, PTPN6, PTPN9, RAD54L2, RAI1, RARA, RAX, RBPJL, RCVRN, REEP2, REM1, RFX1, RIMS2, RLBP1, RNASEL, RPL28, RRN3P1, RUNDC3B, SAMD4B, SCRN3, SELL,
SHH, SIGLEC6, SIGLEC7, SIGLEC8, SLC12A3, SLC12A4, SLC22A13, SLC24A2, SLC26A1, SLC2A4, SLC6A11, SNAI1, SP4, SPAG11A, SPPL2B, ST6GALNAC2, SYT12, TADA2A, TAF6L, TBC1D29P, TBXA2R, TCL6, THAP3, THRA, TIAM1,
TMEM143, TNXB, TONSL, TRBV10-2, TRPV5, TSPY1, UBE2O, UNC45A, VPS53, VRK3, WIF1, ZFTRAF1, ZHX3, ZNF205-AS1, ZNF221, ZNF235, ZNF324, ZNF324B, ZNF343, ZNF408, ZNF460, ZNF614, ZNF771, ZNF79, ZSCAN32

Down-regulated or lower (300):
ADSL, TPT1, STRA13, COPB2, PTGFR, GCNT2, BCCIP, CREBBP, NUDT7, ABCD4, LRP5L, CTPS2, PLCG1, RBM34, KRTAP4-7, ANKRD36BP2, CCN2, CYLC1, SLC23A2, APTX, TTLL3, RWDD2A, TBL1Y, RPS6, MYH15,
SYNJ2, PCYT1B, NUP88, FAM204A, DIAPH3, JADE2, AZGP1P1, NIN, HNRNPA3P1, DNAH2, HCRTR2, RAD21L1, CMKLR2, PTPRJ, MTNR1A, PPARA, CCNJL, GALK1, NT5DC2, IGH, CCNJ, TTC3, TMA16, ZIC4, B4GALT7,
GALK2, USP49, NOP56, NDUFB4, KERA, PSME1, TIAL1, LINC01558, CBY1, PTEN, ZNF696, LUC7L, GJA9, HNMT, MAVS, DTWD1, MRPS18C, SLC25A20, GGA1, UFSP2, PPIAL4A, TAS2R9, MAPK13, PLCH1, SCN5A,
GPR107, IFNA2, NIPSNAP1, ZNF639, COLQ, SPDEF, C3, EXOSC1, BAIAP2L2, RPL7A, FLJ21369, RPL3, PRSS53, RECQL4, LGI2, MROH9, STAG1, C5AR2, THTPA, USP21, NDUFAF5, RPL23A, RPS18, USP7, DCAF1,
LOC1720, HS3ST3B1, ZNF764, GNAS, RNF7, TTC31, FTL, CNGB3, TTC12, TXNL4A, FASTK, GCFC2, CDY1, LOC730227, CEP164, ZNF44, HNRNPH3, HNRNPA1, FAM224A, PPP2R1B, OR2B2, RPS29, NPHP1, TIMCC, KIR3DL1,
APEX1, SFT2D2, OR1A1, SECISBP2, HGSNAT, RPL32, GLRA1, JTB, TIMM8A, TRD, FAM186A, IFNA10, EXOC6B, IL11RA, LINC00588, EIF4G2, NEU2, NOP14-AS1, ENOPH1, NCOR1, RNF2, FSHR, UBAP2, CYP2A7P1, MAPK4,
BCKDK, BTC, DGKE, PHF10, ZSCAN12, BCL9, ADGRV1, AGO1, NACA2, NUDC, CUL7, XYLB, RMND5B, GUF1, PIAS2, ZNF234, NSL1, ZFR2, TRPC5, OARD1, MUTYH, TMCO6, SLC5A4, CILK1, METTL13,
TBL2, PIGO, BTBD7, VPS33A, TADA3, SLC33A1, FUS, MBIP, ZZZ3, F2RL3, MTMR8, IGHG1, ZBTB14, CCDC33, ZNF362, PDE6C, LHCGR, H3C1, RPL30, LRTM1, MIA2, BPESC1, KDM4C, TTC27, PVT1,
RENBP, TRIB3, EEF1A1, RTCB, USP6NL, RPL8, SPACA1, DNAJC28, SMO, ZNF32, HEMK1, STAMBPL1, NIF3L1, TRAV8-3, TMEM238L, TTTY2, PCNA, SLTM, EEF1G, H4C2, DKFZP434C153, RPS13, REXO4, SSR2, AMELX,
RAB28, OTUD7B, THOC5, RFC4, PAPOLA, KIF24, ZNF37BP, ANKRD26, CCDC144A, MCF2, MAP4K4, DRG1, DRG2, SERGEF, CTDSP2, CD22, SNX29P2, DDAH1, CLTA, RPL41, DPAGT1, RPAIN, ACOXL, LOC100507424, RPLP0,
RPL17, ITGB1, RPS3A, PAGR1, PTPRG, SNRNP200, ANAPC13, GLRA3, ZFP36L1, HTR7P1, UBXN1, WDR59, IFNA5, TAS2R8, TEX41, PBX2, RPL27, RREB1, MAPKAPK5-AS1, EFCAB11, TIMP1, DYRK1A, PACS2, PKD2L2, GPR45,
NUBP2, TMPRSS15, GNAT3, TMSB10, ATP1B4, GDNF, VHL, SMARCC1, PGGT1B, THAP9, GOLGA1, ZCCHC4, ICA1, DUS2, C13ORF41, PMCHL1, PPWD1, CPLX2, VGLL4, KHDRBS1, MUS81, RPSA, PPCDC, RRP15, LINC00837
